Organism: Homo sapiens
Source: Harmonizome dataset Tahoe Therapeutics Tahoe 100M Perturbation Atlas
Set type: drug perturbation
Association: gene-drug perturbation associations by differential expression of gene following drug perturbation
Measurement: gene expression by RNA-seq

Increased expression (100):
HSP90AB1, HSPA5, CXCL8, VIM, STC1, DGKD, HSP90B1, GARS1, EIF1, ANKRD11, PTMA, RPL4, AKAP12, CANX, RPS2, NAMPT, GOLGA4, FTL, ENO1, MAP1B, YBX1, PRRC2C, P4HA1, HSPD1, PABPC1,
TXNIP, RBM39, TAF1D, INHBA, NPM1, ETS1, TOP2A, NDRG1, FAM13A, TPI1, TUBB, TMSB4X, DDIT4, YBX3, ANLN, RTN4, TXNRD1, SBF2, OGA, HMGB2, TMSB10, AVL9, AP3B1, CALM2, ITGA2,
TRA2A, HELZ, TM9SF3, MT1X, ARL6IP1, RPS4X, SETD5, ATP13A3, NAP1L1, LSM14A, NOP58, ITGB1, RAI1, HNRNPA1, ERO1A, PTPN12, CLTC, LOC112694756, TLN1, CALR, ANXA5, MT2A, HSP90AA1, RACK1, SCAF11,
CALM1, SET, RLF, RPL18, JUN, KDM3A, SKIC3, COG5, DLG1, HDLBP, TUBA1B, MAP4K4, RFX8, SMAD3, BIRC6, SF3B1, EEF2, MDM2, TPR, EIF3A, ALCAM, TPM4, PSMD14, ERRFI1, HUWE1

Decreased expression (100):
IGFBP3 ZC3HAV1 GAPDH GRB10 NALF1 FN1 PDE4D SDK1 INTS6 HLA-B COL6A3 IGF2 ZSWIM6 SEMA3A FNDC3B TGFBI ZBTB20 WSB1 ENO2 IFIT2 TPT1 IFIT3 COL5A1 VCL HIP1
KYNU P4HB RIGI RBMS3 PDLIM5 NLGN1 DIAPH2 DGKI WARS1 PSD3 PRELID2 ACTG1 AUTS2 AGAP1 AHRR SEMA5A OXR1 KDM4B LARP1B ZNF804A PRH1 DDX60 OGDH KCNMA1 BMPR2
CLIC4 SYT1 BPTF SOX5 LRRC23 XYLT1 SPARC IMMP2L TNS3 IQCJ-SCHIP1 SEPTIN9 ISG15 ITGB3BP LRP1B EGFR RUNX1 RPL19 PTCHD4 PDIA3 CSTF3 RPL37A MAGT1 GLCCI1 PALLD VEGFA
CD55 PTPRD TRIO FBXO11 ABR IFIH1 FNIP1 RSAD2 FGF13 CDH13 SPMIP6 FBXL7 RPS25 POTEF ADM ZFYVE28 SETX TENM3 SEL1L USP34 NAV1 EDIL3 LAMC1 RPS23 RPL31

Set: Dorzolamide (hydrochloride)_H4
Dorzolamide (hydrochloride) perturbation in H4 cell line (Tahoe Therapeutics)
